Gene list: FSCN2
Species: Homo sapiens
Database: Harmonizome dataset CM4AI KOLF21J CRISPRi Gene Perturbation Atlas
Description: fascin actin-bundling protein 2, retinal (NCBI Entrez Gene Database, 25794)
Set type: gene perturbation
Association: gene-gene perturbation associations by differential expression of gene A following perturbation of gene B
Measurement: gene expression by RNA-seq

Increased expression (218):
HMGCLL1, PDZD9, PERM1, GJB3, TBR1, OLIG1, TCHHL1, TLX2, TNFSF18, TAL2, AZGP1, TM4SF20, GRXCR2, NKAPL, CLEC12A, EQTN, WDR87, DUXB, SLC46A2, CD160, PRSS41, PCDHB1, GIMAP4, SLC9C2, BHMT2,
IL2RB, BMP5, HMX1, LDHC, CHRNB3, SPACA3, SPACA1, SPACA4, TBATA, BRICD5, TMEM121, TRPV2, GNAT3, NLRP10, MS4A15, PSCA, CRH, TTLL2, SOWAHB, OC90, HIC1, NTRK1, SCPPPQ1, ALPG, FYB1,
BGN, C3AR1, PLN, SPRR2F, C20orf202, APOBEC3A, APOBEC3G, SMIM36, CPHXL2, CLXN, CIMIP2C, WASH8P, H3C13, OR52P1, MYMK, TMEM270, ODAPH, SPACDR, PLPP4, OR1C1, TMEM190, CALCA, NXPE1, CLDN5, PCDHB11,
PRB2, EFHB, LOC390937, CPED1, TAS2R3, CKM, TLR6, TLR8, MYPN, FCMR, ARMCX5-GPRASP2, GATA1, OSTN, RNF183, HNF1B, CELA2A, EXOC3L4, KLHL34, OR56A4, DGCR6, NT5C1A, CPSF4L, THTPA, DAW1, CD28,
QRFP, OXGR1, RAD21L1, TBXA2R, RASA4, CCL27, NGB, HP, ANKRD62, SERPINB2, GAS2L2, TBC1D10C, PRM1, CATIP, CHRNA1, LYL1, SVOP, VWA3B, LMOD2, HK3, SHISA8, HCLS1, DMRTA2, AMN, PRSS38,
TPSB2, F2RL2, PLET1, WFDC9, GOLGA6A, LAMB4, ALOX15B, CD8B, ANGPTL3, DNAH8, EBI3, TMEM88, TEX29, LPO, LPA, ICAM5, IRX4, DCST1, FXYD3, ANXA2R, GALNTL5, FGF9, FGF7, GSDMA, TTC22,
TMPRSS12, CHRM4, SDSL, GBX2, FGF17, OR14A16, LRRC31, APOL1, C10orf105, YPEL4, CRYAB, SYNPO2L, RGPD3, THUMPD2, ACP4, FOXN3, AGGF1, FBN1, CFAP221, TMEM120A, CACNB3, BCR, CAMK2A, GPR68, ZNF850,
ZNF563, TREH, NRSN1, SPAAR, SLC71A1, EXOSC9, TCEAL9, MERTK, NBPF12, FIZ1, DNAAF9, ULK4, CNOT6, PRAF2, NFATC2, MACC1, LRCH3, CC2D2A, CNIH3, AGFG1, LHFPL6, EFCAB13, PEAK1, MAP2K5, METTL26,
SPAG5, KLHL18, EXT2, BRD1, ZBTB35, GRIK5, MEN1, HAVCR2, NUDT10, NXNL2, PSMG2, HSD17B2, GALK2, SLC27A6, SUSD5, SMIM10, PRMT2IP, IFITM1

Decreased expression (90):
KLK1 RGS22 NPIPA5 HS3ST1 NUP133 C19orf38 ALPK1 KCNH4 NR1I2 MMP12 SLC26A3 ITIH2 SPAG4 TMEM215 C1QTNF1 ZAN GPR26 PDE6G ALPK2 C11orf86 ASMT CTXND1 GNRHR PTGS1 ACSL5
KLK7 ATP5MGL SMIM43 CALR3 CXCR5 TAPBPL NTN5 OR4D1 TMEM132D SERPINB8 GREP1 HEY1 PNLIPRP1 MISP3 SFRP4 ZNF554 CMPK1 CIC HTR2C MTFR2 ACHE STK31 TMED9 ULK3 FZD6
PRRX2 ADCK5 NKD2 SLC12A4 PGRMC1 CFAP418 RELL2 ZNF37A DDIAS ZBTB18 MICAL2 ZNF222 CYB561D1 TBCB NUDT17 BAMBI ZNF660 SRSF7 SIRPA TBC1D9B GUCA1B IKZF3 ATP6V0A2 LNX2 MXD1
RFTN1 MBTPS2 PDGFRL SLC23A1 NAT2 GBF1 CLPSL2 PDGFD CRK GTF3C1 CLDN3 MIDEAS GAS1 TCF12 NEMF
